Gene list: geldanamycin-864
Species: Homo sapiens
Database: Harmonizome dataset CMAP Signatures of Differentially Expressed Genes for Small Molecules
Set type: small molecule perturbation
Association: gene-small molecule associations by differential expression of gene following small molecule perturbation
Measurement: gene expression by microarray

Increased expression (100):
- FKBP14 (FKBP prolyl isomerase 14)
- DNAJB4 (DnaJ heat shock protein family (Hsp40) member B4)
- DNAJC6 (DnaJ heat shock protein family (Hsp40) member C6)
- COL1A1 (collagen type I alpha 1 chain)
- ANXA1 (annexin A1)
- ADM (adrenomedullin)
- DNAJB1 (DnaJ heat shock protein family (Hsp40) member B1)
- FLJ42627 (uncharacterized LOC645644)
- GTF3C3 (general transcription factor IIIC subunit 3)
- SSPN (sarcospan)
- ZNF165 (zinc finger protein 165)
- HSPA4L (heat shock protein family A (Hsp70) member 4 like)
- P4HA2 (prolyl 4-hydroxylase subunit alpha 2)
- ABHD18 (abhydrolase domain containing 18)
- SNAPC5 (small nuclear RNA activating complex polypeptide 5)
- SEC24D (SEC24 homolog D, COPII component)
- HSD17B7 (hydroxysteroid 17-beta dehydrogenase 7)
- RGS2 (regulator of G protein signaling 2)
- ZNF227 (zinc finger protein 227)
- MANF (mesencephalic astrocyte derived neurotrophic factor)
- TES (testin LIM domain protein)
- HSPH1 (heat shock protein family H (Hsp110) member 1)
- ARMCX1 (armadillo repeat containing X-linked 1)
- MIR22HG (MIR22 host gene)
- DYNC2H1 (dynein cytoplasmic 2 heavy chain 1)
- ENTPD7 (ectonucleoside triphosphate diphosphohydrolase 7)
- SLC39A14 (solute carrier family 39 member 14)
- HMGCS1 (3-hydroxy-3-methylglutaryl-CoA synthase 1)
- ZNF43 (zinc finger protein 43)
- SLC5A3 (solute carrier family 5 member 3)
- ULBP2 (UL16 binding protein 2)
- WIPI1 (WD repeat domain, phosphoinositide interacting 1)
- SDF2L1 (stromal cell derived factor 2 like 1)
- GLRX (glutaredoxin)
- GFPT1 (glutamine--fructose-6-phosphate transaminase 1)
- TMEFF1 (transmembrane protein with EGF like and two follistatin like domains 1)
- PRLR (prolactin receptor)
- GID4 (GID complex subunit 4 homolog)
- MBNL2 (muscleblind like splicing regulator 2)
- SERPINH1 (serpin family H member 1)
- DNAJA1 (DnaJ heat shock protein family (Hsp40) member A1)
- BAG2 (BAG cochaperone 2)
- TRIM2 (tripartite motif containing 2)
- CCNG2 (cyclin G2)
- ST3GAL5 (ST3 beta-galactoside alpha-2,3-sialyltransferase 5)
- CRELD1 (CRELD disulfide isomerase 1)
- PRSS16 (serine protease 16)
- ARMCX3 (armadillo repeat containing X-linked 3)
- FKBP11 (FKBP prolyl isomerase 11)
- HSPA6 (heat shock protein family A (Hsp70) member 6)
- TENT5C (terminal nucleotidyltransferase 5C)
- HYOU1 (hypoxia up-regulated 1)
- HSPA1A (heat shock protein family A (Hsp70) member 1A)
- RFPL2 (ret finger protein like 2)
- POPDC3 (popeye domain cAMP effector 3)
- SETX (senataxin)
- SLC1A4 (solute carrier family 1 member 4)
- CHORDC1 (cysteine and histidine rich domain containing 1)
- CCDC9 (coiled-coil domain containing 9)
- STYK1 (STY kinase 1)
- LZTFL1 (leucine zipper transcription factor like 1)
- RNASE4 (ribonuclease A family member 4)
- DNAJB9 (DnaJ heat shock protein family (Hsp40) member B9)
- MAP1B (microtubule associated protein 1B)
- CREB3L2 (cAMP responsive element binding protein 3 like 2)
- TMEM97 (transmembrane protein 97)
- FNDC3A (fibronectin type III domain containing 3A)
- HERPUD1 (homocysteine inducible ER protein with ubiquitin like domain 1)
- DNAJB12 (DnaJ heat shock protein family (Hsp40) member B12)
- HMOX1 (heme oxygenase 1)
- EAF2 (ELL associated factor 2)
- SLC7A11 (solute carrier family 7 member 11)
- OSGIN1 (oxidative stress induced growth inhibitor 1)
- SEL1L (SEL1L adaptor subunit of SYVN1 ubiquitin ligase)
- CDC6 (cell division cycle 6)
- DHRS2 (dehydrogenase/reductase 2)
- ANG (angiogenin)
- HSPA13 (heat shock protein family A (Hsp70) member 13)
- CSRP2 (cysteine and glycine rich protein 2)
- ZNF473 (zinc finger protein 473)
- FNDC3B (fibronectin type III domain containing 3B)
- HSP90B1 (heat shock protein 90 beta family member 1)
- DDIT3 (DNA damage inducible transcript 3)
- RCAN1 (regulator of calcineurin 1)
- DNAJC12 (DnaJ heat shock protein family (Hsp40) member C12)
- PDIA4 (protein disulfide isomerase family A member 4)
- NAP1L2 (nucleosome assembly protein 1 like 2)
- SH3BGR (SH3 domain binding glutamate rich protein)
- SLC39A7 (solute carrier family 39 member 7)
- ABHD4 (abhydrolase domain containing 4, N-acyl phospholipase B)
- LDLR (low density lipoprotein receptor)
- MLLT11 (MLLT11 transcription factor 7 cofactor)
- TSPYL2 (TSPY like 2)
- BET1 (Bet1 golgi vesicular membrane trafficking protein)
- DNAJC3 (DnaJ heat shock protein family (Hsp40) member C3)
- ARG2 (arginase 2)
- PLA2G3 (phospholipase A2 group III)
- CALR (calreticulin)
- AKR1C3 (aldo-keto reductase family 1 member C3)
- PDE4DIP (phosphodiesterase 4D interacting protein)

Decreased expression (99):
- ACADSB (acyl-CoA dehydrogenase short/branched chain)
- ACKR3 (atypical chemokine receptor 3)
- AEN (apoptosis enhancing nuclease)
- ANKRD36B (ankyrin repeat domain 36B)
- AOPEP (aminopeptidase O (putative))
- ARHGEF17 (Rho guanine nucleotide exchange factor 17)
- ASPHD1 (aspartate beta-hydroxylase domain containing 1)
- ATAD3A (ATPase family AAA domain containing 3A)
- BAHCC1 (BAH domain and coiled-coil containing 1)
- BICRA (BRD4 interacting chromatin remodeling complex associated protein)
- BIK (BCL2 interacting killer)
- BLM (BLM RecQ like helicase)
- CASD1 (CAS1 domain sialic acid O acetyltransferase 1)
- CDC42EP1 (CDC42 effector protein 1)
- CEBPA (CCAAT enhancer binding protein alpha)
- CHAC1 (ChaC glutathione specific gamma-glutamylcyclotransferase 1)
- CINP (cyclin dependent kinase 2 interacting protein)
- CLEC16A (C-type lectin domain containing 16A)
- CLSPN (claspin)
- CRLF1 (cytokine receptor like factor 1)
- CYP1A1 (cytochrome P450 family 1 subfamily A member 1)
- DFFB (DNA fragmentation factor subunit beta)
- EEF2KMT (eukaryotic elongation factor 2 lysine methyltransferase)
- EGR3 (early growth response 3)
- ENTPD5 (ectonucleoside triphosphate diphosphohydrolase 5)
- ERMAP (erythroblast membrane associated protein (Scianna blood group))
- ESRP2 (epithelial splicing regulatory protein 2)
- FAN1 (FANCD2 and FANCI associated nuclease 1)
- FMO4 (flavin containing dimethylaniline monoxygenase 4)
- GFPT2 (glutamine--fructose-6-phosphate transaminase 2)
- GPATCH2L (G-patch domain containing 2 like)
- GPR19 (G protein-coupled receptor 19)
- HAUS2 (HAUS augmin like complex subunit 2)
- HGSNAT (heparan-alpha-glucosaminide N-acetyltransferase)
- HIVEP1 (HIVEP zinc finger 1)
- HLA-J (major histocompatibility complex, class I, J (pseudogene))
- HSPBAP1 (HSPB1 associated protein 1)
- HYAL2 (hyaluronidase 2)
- ID1 (inhibitor of DNA binding 1)
- ID2 (inhibitor of DNA binding 2)
- IER2 (immediate early response 2)
- IRF2 (interferon regulatory factor 2)
- IRX5 (iroquois homeobox 5)
- JUNB (JunB proto-oncogene, AP-1 transcription factor subunit)
- KCNN4 (potassium calcium-activated channel subfamily N member 4)
- LOC202181
- LOC730101 (uncharacterized LOC730101)
- LYPD1 (LY6/PLAUR domain containing 1)
- LZTR1 (leucine zipper like post translational regulator 1)
- MAPKBP1 (mitogen-activated protein kinase binding protein 1)
- MICALL2 (MICAL like 2)
- MKNK1 (MAPK interacting serine/threonine kinase 1)
- MRM1 (mitochondrial rRNA methyltransferase 1)
- MT1H (metallothionein 1H)
- MTSS2 (MTSS I-BAR domain containing 2)
- MUL1 (mitochondrial E3 ubiquitin protein ligase 1)
- MYC (MYC proto-oncogene, bHLH transcription factor)
- NAG18
- NAIP (NLR family apoptosis inhibitory protein)
- NALF2 (NALCN channel auxiliary factor 2)
- NFKBIA (NFKB inhibitor alpha)
- OPA3 (outer mitochondrial membrane lipid metabolism regulator OPA3)
- P2RY2 (purinergic receptor P2Y2)
- PDE6C (phosphodiesterase 6C)
- PDP1 (pyruvate dehydrogenase phosphatase catalytic subunit 1)
- PER3 (period circadian regulator 3)
- PIGN (phosphatidylinositol glycan anchor biosynthesis class N)
- POLR1G (RNA polymerase I subunit G)
- PRKCD (protein kinase C delta)
- PTK6 (protein tyrosine kinase 6)
- RGS16 (regulator of G protein signaling 16)
- RIBC2 (RIB43A domain with coiled-coils 2)
- RIPK4 (receptor interacting serine/threonine kinase 4)
- RNPEPL1 (arginyl aminopeptidase like 1)
- RTL10 (retrotransposon Gag like 10)
- SDC3 (syndecan 3)
- SH2B2 (SH2B adaptor protein 2)
- SLC12A5 (solute carrier family 12 member 5)
- SLC25A28 (solute carrier family 25 member 28)
- SLC26A6 (solute carrier family 26 member 6)
- SMAD7 (SMAD family member 7)
- SNHG3 (small nucleolar RNA host gene 3)
- SNORA21 (small nucleolar RNA, H/ACA box 21)
- ST3GAL1 (ST3 beta-galactoside alpha-2,3-sialyltransferase 1)
- STEEP1 (STING1 ER exit protein 1)
- SUV39H2 (SUV39H2 histone lysine methyltransferase)
- SYTL2 (synaptotagmin like 2)
- TFAP4 (transcription factor AP-4)
- TFRC (transferrin receptor)
- TMA16 (translation machinery associated 16 homolog)
- TMEM254 (transmembrane protein 254)
- TSEN2 (tRNA splicing endonuclease subunit 2)
- TUT1 (terminal uridylyl transferase 1, U6 snRNA-specific)
- XRCC3 (X-ray repair cross complementing 3)
- XYLT2 (xylosyltransferase 2)
- ZBTB25 (zinc finger and BTB domain containing 25)
- ZCWPW1 (zinc finger CW-type and PWWP domain containing 1)
- ZNF551 (zinc finger protein 551)
- ZXDC (ZXD family zinc finger C)
